Organism: Homo sapiens
Source: Harmonizome dataset CM4AI KOLF21J CRISPRi Gene Perturbation Atlas
Set type: gene perturbation
Association: gene-gene perturbation associations by differential expression of gene A following perturbation of gene B
Measurement: gene expression by RNA-seq

Increased expression (411):
PYROXD1, RNASE4, SLX4, SPSB1, SPART, MICAL1, PICK1, MEI4, PIK3C2G, GRAMD2A, INSM1, ZC3H11A, BTBD6, PCDHB10, LRP1B, NUTM1, PPOX, PIWIL4, GDF15, RHEBL1, HAP1, DEPDC7, KCNQ4, NFATC1, HLA-DRA,
TFAP2E, RBM11, EPOP, TUSC1, DAGLA, UPK2, GPR108, HELZ2, STK32A, PDLIM3, INTU, KCNJ8, OLFML2A, KDM1B, ZNF404, CALD1, FOXJ3, PDE6B, TMEM156, ZNF829, PLAGL1, PPARG, UAP1L1, ANGPTL1, TEKT3,
ADAM32, ETV4, NDUFAB1, POMT2, GOLPH3, CKAP4, ACAP2, AAK1, SUPT20H, DNAH14, NCAPG2, FCSK, JUNB, MRAS, MYORG, BHLHE41, POLD2, FANCA, ARHGEF7, TMEM240, LNX1, CD160, MAGEA4, TNFRSF6B, SMIM31,
PVALEF, PLXDC2, TNK1, MARCHF4, RAMACL, CIMAP3, TRPC6, ADTRP, SGPP2, SNORC, PEAK3, DEPDC1B, EGFR, SCG3, RXFP1, ADCK5, NSG2, DNAI7, ETFBKMT, ADAMTS9, RAI2, BRME1, CFAP100, PHETA2, C1orf56,
GARIN2, SLC25A45, SH2D7, ADAMTSL2, PLSCR4, TLK2, NLRP10, KCNIP2, CIC, TTLL9, CRIP2, SYCP3, F2, MCOLN3, TRIM47, TMEM140, STRIT1, LGI1, NUDT13, CA7, APP-DT, NME8, MAP3K4-AS1, CLSTN2, IL17RD,
IRF2-DT, SLC22A13, TNS1-AS1, BMP8B, GAPDHS, MEF2C, GABRA2, TNFSF12, VAMP5, TRAM1, TRPV4, ARSI, TMEM278, OSTN, LMNTD1, PLEKHA4, TLR6, CEACAM1, DTX1, KCNAB1, COXFA4L2, C9orf43, STX18, RAD17, CXCL17,
COL6A6, ALX1, OR8D4, RIPK4, MAPDA, UBL4B, IGSF22, LSM11, FBXO24, UBE2E2, ATP4A, WDR93, FAM133A, BEST1, GDF3, DENND3, MPPED1, PPM1M, IMPG1, ZNF608, MASP2, SLC12A1, KCNG2, CD48, PNMA8B,
ECT2L, ARHGDIG, RNF150, GJA9, TRMO, C19orf73, UPK3A, NEMP2, CD4, SVBP, ZNF19, PDE6G, LRRC51, FGF20, OR2A25, GOLGA6L7, GNGT2, AASS, ZSWIM1, CLDN18, FKBP6, RHOBTB2, FOSL1, PYDC1, BIK,
IRF6, USP2, SAXO1, SPATS1, PPP2R5B, ACOT1, SLC7A14, EQTN, CREG2, EFCAB8, EBLN1, GP6, DNAH12, DKKL1, ZNF703, CT55, PHLDA2, GPR18, ARHGAP42, SLCO2A1, TREH, ARG1, ZNF549, JAKMIP1, NUP210,
CDHR2, PRSS3, KLRB1, ERICH4, RBMXL2, IGFBP5, CPM, CPO, OR3A2, CHRFAM7A, ALDH1L1, GNG3, DIABLO, CNBD2, GBA3, ZP4, DCAF12L1, CLIC2, PLSCR2, NAIF1, CCL25, FNDC5, SRGAP2C, MORC2, NCR3LG1,
TSPAN10, KDF1, UFSP1, GPHA2, LYPD5, BCL2L10, SLC22A31, SCN1B, HIGD2A, SOSTDC1, INCA1, SLC25A31, LDLRAD2, MSMP, OR52N2, ZNF836, TTC23, PLA2G5, SP140L, TBKBP1, AOC2, RIN1, SCD5, PRH2, PRPH2,
NANOGP8, PCDH19, ANO3, ALOXE3, NGF, GEM, ENTPD3, TRIM54, ALS2CL, KLK5, CFAP44, PDCD1LG2, SCUBE1, EPHA8, EPHA5, CYP3A5, ARL13A, SLC4A7, APOBEC2, KRTCAP2, SULT2B1, CYSRT1, WNT5A, EFEMP2, LANCL2,
RP1, TSHZ1, SHISA3, TTF1, GEMIN6, ZNF316, MSH4, ABCD1, DISP2, TOMM40L, SLC22A9, C2CD2L, PRCD, VIPR2, ELL3, RHOB, ALDH1A2, SMCO2, ST8SIA2, PCDHGA11, R3HDML, PROM2, RNASE1, RDH16, ALDH8A1,
ZBBX, CFAP57, SLC22A6, GALNT11, CD8B, MANEAL, SLITRK1, NT5C, POU3F4, NT5E, MRO, ITLN2, COL15A1, PRAM1, ANKRD37, LGR5, FUNDC1, ECM1, MCF2, ZKSCAN3, RASSF9, LGALS2, TRPM2, COL5A3, ITPKB,
CLVS2, INTS3, MLC1, HBEGF, NOS1, CPLX4, TMC2, FITM2, DDX39A, CHRM2, REM2, CARD19, APC, LRCH2, CEMIP, SH3GLB2, RNF20, ATP13A3, ZNF511, KIF5B, TDG, FAM221A, ATP6V1H, EDIL3, CNNM4,
EIF2B1, VPS26B, CDA, ATF2, DHRS7, MGAT1, IFNAR2, CASP8AP2, TRUB1, DAXX, SDR39U1, ITGA9, TSACC, KNDC1, NOMO2, RNF135, CAPN2, SLC29A4, ZNF763, TECPR1, MPZL3, SAMD13, DPF1, TRIM38, CLIP2,
TTC21A, DPYD, DERL3, PPFIBP2, MFSD2B, CASD1, HSPA4L, PAH, MRAP2, TTC29, RWDD3

Decreased expression (263):
NRARP, ATAD3A, SPPL2A, RBM23, PCGF6, TATDN2, KAT5, HEXD, ATP6AP1, MTA2, GREB1L, MAMDC2, PLA2R1, TPRG1, UFL1, SULF2, SULF1, PROSER3, MORC4, SPATA33, MRPL35, TSPAN17, TRIM61, TRIT1, HDHD3,
ZNF839, TTC28, DRC11, NPHP4, FAAP100, FAM76A, SIN3B, FOXA3, PPTC7, ATPAF2, TLNRD1, SLC38A12, HCFC1R1, PLEKHG4B, HNMT, AIP, PIDD1, MACIR, ATP2A3, RASIP1, PDE8B, NCKAP5, NPAS1, MAX, NBPF1,
MPC1, CES2, SNX30, RCBTB2, TBCA, PPP1R18, WBP2, NPIPB4, ZDHHC18, SORBS1, NARS2, PI4KB, ICMT, RPL35, COG6, HAUS3, ATP1B3, NOCT, TMCO6, EFNA2, TFAP4, ARHGAP31, TOPBP1, NCKAP5L, TDRKH,
MPP1, PLXNA4, ANO4, ATP1A3, PTCHD4, CLCN7, IGFBP6, BICRA, ID4, RFNG, NOC4L, SPP1, ERMARD, LRCH3, LMO3, AMBRA1, ZNF304, COL4A3, PRRG4, C10orf143, CAMKK1, ADISSP, ZNF92, CEP15, KLF10,
NFIL3, MTNR1A, CDADC1, MAPRE3, USP21, SAP30L, ZNF805, ATG10, KLHDC4, NRTN, ADCY6, ERV3-1, TRIM35, MTDH, ARFGAP2, SCCPDH, BNIP1, LCTL, YPEL2, TMEM186, ZNF382, TSPAN7, DDX1, PHLPP1, ARMCX3,
RHBDF1, CRYBG2, LAMA3, LSM12, LSG1, VWA2, TRDMT1, GLG1, UBL3, GRB10, TBC1D10A, ZNF625, COL18A1, PHIP, KDM4D, ERCC5, PWWP2A, DAPK1, SMAD5, ARSL, ESS2, RNASEH2A, SNX11, ZNF121, NABP1,
LRP3, ANKRD42, DBT, NDUFB2, TCF3, DCLRE1A, SNX13, MAP3K3, ZNF275, COPE, IL18BP, CCDC86, WNT9A, IGF1R, KLHL26, NPY1R, CPT2, RAD52, THOC6, GGCX, E2F1, TMOD2, BAK1, SERTAD1, NIBAN3,
RWDD2B, FMO4, GARIN5A, F8, MAP6D1, CFAP43, LYSMD1, MARCHF10, MEDAG, RAB30, ZFTRAF1, DECR2, IQANK1, PHTF1, ZBTB7C, C8orf58, C11orf65, USP30, TESK1, DNAJB4, TBXAS1, MAFF, ZNF485, RNF32, SLC25A51,
TMCC3, HFE, RIN3, ADGRL4, EIF4EBP3, THEMIS2, MXRA7, RNF123, ACY1, BTN2A1, DAAM2, ZSCAN20, IL17RC, HAAO, PIGA, EML6, C1orf216, ABHD14A, SYCP2L, DRAP1, MITF, AOX1, APTX, NXF1, EIF3H,
PSMD13, CAPN7, ZNF417, EXOSC5, OTUD4, TRAPPC6A, NINL, USP15, PIMREG, POLR2L, KIF26A, RPL36AL, PTPN14, TPGS2, C8orf88, CLVS1, H2AC16, ZNF559, TRIM45, PLEKHO2, TATDN3, PGCKA1, ULK2, CREB5, ZNF526,
MVB12A, FEN1, DTL, STK26, ANOS1, GCLM, EEF1B2, TRMT1L, OPA1, MAPK8IP1, IGF2R, AFF4, USF3

Gene set: DARS1
aspartyl-tRNA synthetase 1 (NCBI Entrez Gene Database, 1615)
